Gene list: GP6
Species: Homo sapiens
Database: Enrichr library LINCS L1000 CRISPR KO Consensus Sigs
Set type: genes differentially expressed after knockdown, knockout, mutation or overexpression of the named gene
Resource: https://maayanlab.cloud/sigcom-lincs/#/Download

Up-regulated or higher (248):
LYZ, TRIM28, EPHB2, CD320, ERI2, ZDHHC4, YKT6, MANSC1, DNAJA3, SAMSN1, ERLIN2, NAV2, RNASE6, BRCA1, TMEM106C, SLCO1B3, MT1F, NMU, EPB41L4B, ID1, CCNA2, PRIM1, AURKA, FBL, ZFAND1,
CASP1, ACP5, TMEM123, PON2, SERPINI1, SLC25A11, BIRC3, DPYD, BIRC2, ADAMDEC1, PSIP1, WFS1, TRAPPC3, BANK1, CDH1, FUCA1, MRPS2, PRKACB, RNF144A, ENC1, SOX9, DCTPP1, CCL19, PIP5K1B, UTP14A,
CMPK1, G3BP2, EIF5A, ELOVL5, KRT18, HMGN4, HADH, AGR2, P2RY13, CLEC7A, PRKCI, FYB1, NPTX2, DEFA5, FCGBP, GALNT3, CTNND1, DLGAP5, LGR5, WWOX, FOXM1, LEF1, CSGALNACT1, JCHAIN, FZD5,
NIPSNAP2, AKR7A2, GINS1, CXCL9, MRPS27, FBXO5, NAAA, TBC1D4, CSF2RB, CST3, CCNB1, LSM5, PBK, PPP1R2, TRMT5, IGSF6, NETO2, SLC39A8, TGFBI, REG3A, TFF3, GBP1, CD93, NEK2, MAD2L1,
CXCL14, FBXO21, POLR3K, GINS2, CDKN1B, KIF20A, CRTC3, SERPINA1, GIMAP4, FPR1, EPCAM, ADA2, SORL1, RNASE1, GIMAP6, FGFR3, EFHD2, OIP5, SPINT2, RSBN1, MT1E, CLEC4A, NDRG3, PLBD1, NELL2,
AMD1, FCER1G, CCR7, PLS1, KYAT3, GPA33, COQ2, TTC19, CEACAM6, FAM171A1, SLC25A13, ICAM2, TIMELESS, DDAH1, USP48, SLC25A24, DCP2, MARCKS, CLDN3, PRKAR2B, TGM2, TPD52, SLC25A15, NUP43, NLRP2,
UBP1, SUB1, RGS10, GCA, PCYOX1L, SERPINB9, ANPEP, PCP4, CPVL, LSM2, HGSNAT, PBX1, GNG10, MRTFB, CD2, RBP1, PLXNC1, ECT2, LY75, DUOX2, DEFA6, PTDSS1, TMEM97, PLAC8, CCNB2,
BIRC5, SKP2, TIMM9, TXNDC9, EFNB2, THAP11, FABP1, CPB1, CDC42, RBM3, PCCA, IL7R, PPM1H, MT1G, BMI1, MARCKSL1, APOC1, NTS, CEACAM5, HMGN2, RACGAP1, PSRC1, KLRB1, LAPTM4B, GPX2,
LDLRAP1, FRAT2, DCK, TMT1A, LMNB1, BASP1, DCXR, TSPAN13, ANXA3, RTN1, CSRP1, C2CD5, MT1H, ZBTB18, SIDT2, GRIA2, NPY1R, KIF18B, DMBT1, OLFM4, ELOVL6, HEBP1, LDLRAD4, IGFBP2, DLK1,
GSTM3, SORD, RESF1, MPZL2, KRT8, PRC1, NBL1, DCPH1, NAT1, ITGAE, SLC37A4, KAZN, HMMR, RMI1, PF4, LBR, UBE2C, FCN1, OGFOD3, LPAR6, RAD23B, RPA3, CYBB

Down-regulated or lower (243):
IFIT1, FADS3, ZNF281, ENPP2, CALML3, FRS2, JAK1, GRB7, FAP, SERPINB2, TNNC1, SCGB2A1, MFAP5, CCN2, CCNL1, PRNP, HSPA1A, UBE2L6, SNTB1, KRT14, TRIM22, NEFM, YIPF5, DKK1, IFRD1,
SCGB2A2, VEGFA, PERP, AHSA1, COPA, IFI16, TTN, FOXC1, RRAGC, CYP1B1, UGT2B4, CCDC86, DEFB1, CD1B, CRCT1, BRD2, NFIL3, UBR5, MGLL, RRAGD, ATF4, DDIT3, JMJD6, ADH1B, IFI27,
TF, CCN3, AHNAK, TGFBR3, EHD3, HELZ, MAFG, RBPJ, APOD, RRAD, CALB1, CTSA, CAV2, PDE4DIP, EIF3H, GLRX, GADD45B, PMAIP1, PIEZO2, MVP, ZC2HC1A, JUNB, ABCA1, SASH1, IGFBP6,
PCOLCE2, KHDRBS3, ADM, PEG10, TNFRSF11B, IER5, MX1, SPINK1, POPDC3, GADD45A, GULP1, CLDN8, PDZD2, HBEGF, AHNAK2, BMP2, INAVA, IL1B, ADAMTS5, ACSL1, SRSF5, LIF, E2F2, CD1E, RAB1A,
ANGPTL4, ISG15, EFHD1, ACTA2, LMCD1, RFTN1, ANTXR1, BBOX1, EMC2, KLF6, TFPI2, KLK5, CRYAB, PELI1, DUSP1, KRT15, KLHL41, XPO7, FGF9, MN1, SCGB1D2, SLIT2, S100A7, WNK1, KRT23,
AOX1, ATP6V1C1, CAVIN3, DNAJB2, ABCA6, CDKN1A, GC, DNAJA1, OPTN, GOLGA8A, HSPA4L, AKR1C1, ZMAT3, BHMT, COL15A1, DYRK3, GPR88, DDX3Y, NVL, HMOX1, G0S2, NR4A2, DUSP5, PPP2R5E, MED13,
RARRES2, NR1H2, SLC1A1, PBX3, CAP2, KLK11, RSRC2, IFI44L, ASS1, FHOD3, PPP1R15A, HOXC10, THBS2, ZBTB43, SNAI2, EXOC5, TUBB2A, ANGPT1, IFIT3, HSPB8, PGAP3, ATF3, HSPB1, CA2, HBP1,
TIPARP, MAP1LC3B, YPEL5, SWAP70, BTG1, DMTF1, RCAN1, DNAJB1, SNAPC1, GABRP, DUSP2, AZU1, CLIP4, DKK2, SLC16A7, HSPA6, PTHLH, IVNS1ABP, RYBP, MBP, UBE2H, TNFAIP6, FHL1, FMO2, ACTA1,
EIF3A, EGR1, ELL2, DNAJB9, NFATC3, BHMT2, ECM1, MXRA5, YBX3, CGRRF1, CRABP2, TCF4, POSTN, GALNT14, MDM2, MME, ASPA, GNA13, RUNX1, CHAC1, RGCC, FGB, INHBA, NFKBIA, CYB5R2,
IPO13, LBP, WDR26, FMO1, RBMS1, NPIPA1, FNDC3B, AKR1C2, EXT1, CITED2, ABHD17B, PAPSS2, OPHN1, NDRG1, RHCG, PPP1R1A, PTPN13, RNH1
